Tretinoin-156 uM in DMSO-Rat-Primary rat hepatocytes-0.67d
Rattus norvegicus, Enrichr library DrugMatrix

Set type: genes differentially expressed in rat or human cells and tissues after a compound
Resource: https://ntp.niehs.nih.gov/drugmatrix/

Up-regulated or higher (307):
Abcc2, Acaa2, Acox1, Acsl4, Adprs, Akr1b15, Alb, Alkbh3, Amigo3, Ammecr1l, Ap1ar, Apoc1, Arf4, Arfgap3, Arfrp1, Arl2bp, Armc10, Armcx3, Asns, Atp2b1, Atp5mc1, Atp6ap2, Atp6v0b, Atp6v1c1, Atp6v1f,
Bet1, Brk1, Btf3, Btg3, Bud23, Bzw1, C17h6orf62-ps1, C1qbp, C9h2orf69, Cacybp, Cad, Canx, Casp4, Ccdc47, Ccdc86, Cd63, Cdc42, Cdc50a, Cdv3l1, Chac1, Chchd4, Chmp5, Chordc1, Ciapin1, Cisd1,
Cisd3, Cks1b, Cnn3, Commd6, Copa, Cops4, Creld2, Cstb, Ctsl, Cycs, Cyp26b1, Derl1, Dnajb9, Dnajc3, Dot1l, Dpagt1, Dph3, Eef1b2, Eef1e1, Eif2d, Eif2s1, Eif2s2, Eif3g, Eif4ebp1, Eif4g2,
Eif5, Emc3, Erlin1, Etf1, Exosc4, Fads3, Fam98a, Fen1, Fkbp11, Fkbp1a, Fosl1, Fth1, Gabarap, Gadd45a, Gar1, Gars1, Glce, Gmppa, Gnpnat1, Gpnmb, Gpx2, Gspt1, Gsta2, Gsta3, Gstp1,
Gtpbp2, Guk1, Hadhb, Hbs1l, Herpud1, Hmox1, Hspa13, Hspa5, Hspa8, Hspb8, Hspe1, Iars1, Ifrd1, Ifrd2, Imp3, Impact, Ipo7, Isyna1, Jpt2, Kansl2, Kdelr2, Lamtor1, Lamtor3, Lars1, Lcn2,
Ldha, Lgals3, Litaf, Lman1, Lmbrd1, LOC100912041, LOC103690178, LOC494529, Lrrfip2, Lsm5, Lsm8, Ltv1, Lypla2, Magt1, Maml3, Manba, Manf, Map2k1, Mapk6, Mat2b, Mgat2, Mknk1, Mrpl17, Mrps18b, Mrps7,
Mrto4, Mthfd2, Mtor, Nifk, Nme2, Nomo1, Nop58, Nploc4, Npm1, Nr0b2, Nsun2, Ntmt1, Nudc, Nupr1, Nxt1, Osbp, Oser1, Osgin1, P4hb, Pacc1, Pcbp1, Pck2, Pdcd2, Pdia3, Pdia4,
Pdk4, Pdrg1, Pelo, Pfdn2, Pgap6, Pgk1, Phb2, Pitpnb, Pitrm1, Plk2, Plpp5, Pmm2, Pnpla2, Pole4, Polr2i, Polr3d, Ppa1, Ppp2cb, Prp2, Psat1, Psma5, Psma6, Psmd4, Psme3, Psph,
Ptpn11, Pum3, Rab24, Rab5a, Rab5if, Rab6a, Rack1, Rad23b, Raly, Ran, Rbbp6, Rbis, Rbm10, Rbm8a, Reep6, RGD1561181, RGD1563521, Rheb, Rnh1, Rnps1, Rpl10, Rpl10a, Rpl12, Rpl23, Rpl29,
Rpl6, Rps17, Rps20, Rps3a, Rps5, Rps8, Rrp7a, Rsad2, Sars1, Sdcbp, Sdf2l1, Sec11a, Sec11c, Sec22b, Sec23b, Selenof, Serf2, Serp1, Sfr1, Slc25a33, Slc38a2, Slc3a2, Smim14, Smim7, Smox,
Snx5, Spcs3, Srm, Srxn1, Ssr1, Ssr2, Ssr3, Stbd1, Stt3b, Stx5, Syvn1, Tars1, Tbca, Tceal9, Tfg, Tfrc, Timcc, Timm10, Timm23, Tmbim6, Tmed10, Tmed2, Tmed7, Tmed9, Tmem11,
Tmem147, Tmem214, Tmem248, Tmem39a, Tram1, Trim27, Trnt1, Tsku, Tubb4b, Ube2b, Ube2f, Ube2g2, Ube2z, Ubqln1, Ufl1, Ufsp2, Ugdh, Uso1, Vdac2, Wars1, Wdr12, Wdr45, Wdr77, Yae1, Yars1,
Ybx3, Yipf5, Yrdc, Zc3h7a, Zfand6, Zfp598, Zwint

Down-regulated or lower (293):
Ndufaf8, Mpp1, Tln1, LOC100910973, Gamt, Mrpl28, Cyp2c22, Atp5f1c, Adi1, Tsen34, Col18a1, Cxcl1, Urod, Rab29, Proc, RGD1565157, UGT1A6, Bcap31, Stap2, Srd5a1, Gpm6a, Azgp1, Alad, Maob, Txn1,
Ttc13, Snw1, Cyp3a18, Arhgap8, Mpc1, Cd302, Npc2, Idi1, Tacr1, Irf7, Gbe1, Atp5f1a, Creg1, Apoe, Rnls, Dstn, Btg2, Anp32a, Tmem14c, Hp, Serpina3n, Psma2, Hprt1, Ptgr1, Map2k5,
Sdhb, Ube2r2, Nipsnap3a, Dhrs1, Pdlim1, Fabp7, Dync1i2, Cfi, Snx3, Myadm, Rnf130, Tnfrsf12a, Serpina3c, S100a16, Sult1a1, Mif, Rps11, Adm, Avpr1a, Asgr1, Sh3bgr, C2, Khk, Mrps12, Psmb10,
Rras, Enpp3, Rdh11, Ppp1r14a, Dclre1a, Klf6, Psma4, Cebpd, Slc25a3, Adtrp, Trak2, Rnaset2, Tm4sf4, C13h1orf115, Ca3, Hrg, Btbd2, Slc2a1, Rab11a, Rnpep, Ttn, Pfdn1, Nedd4, Eef2, Aldh3a2,
Psmb9, Diaph1, Vtn, C3, Apcs, Park7, Vmp1, Pah, Nme3, A2m, Furin, Tagln, Agrn, Pon1, Ilk, Rps15, Nsdhl, Fabp1, Itih3, F5, Lurap1l, Cr1l, Lgals3bp, Nipsnap1, Ugt2b15,
Cideb, Prdx1, Sod1, Ebpl, Vps29, Pdlim5, Serpinb9, Hcfc1r1, Psme1, Uqcrh, Serpina10, Mgat1, Psmb3, Akr7a3, Cyp51, Msmo1, Dio3, Lcat, Hsd17b6, Stat3, Mrpl16, Serping1, Nfe2l2, Serpina3m, Tcp1,
Tpt1, LOC120101643, Apoa1, Havcr1, Sorbs2, Urah, Lsr, Fgb, Mgst1, Itm2c, Skap2, Pigr, Ak3, Lamp1, Hmgn1, Alcam, Pts, Rbbp7, Puf60, Ppfibp1, Cpb2, Flna, Tmem50a, Tagln2, Abcb11,
F10, Pkp2, Trap1, Cdo1, Ccn2, Selenow, Rbp1, Ndufb10, Cxcl16, Cavin3, Apoa5, Ethe1, Cnp, Cyp2e1, Atp5mf, Cldn3, Slc40a1, Ugp2, Plbd2, Slc22a18, Atp5mc2, Pawr, Sigmar1, Psme2, Slc16a3,
Tmem176a, Itih4, Cyp1a2, Rarres2, Acta2, Palm2akap2, Comt, C4bpb, Mgmt, Sqor, Spp2, Gclc, Rhoc, Abhd2, Cpne3, C9, Cxxc5, Clu, Bsg, Wbp1l, Mpst, Calm2, Ppdpf, Slc4a4, Cxcl9,
Prdx2, Pgam1, Cyb5a, Pkdcc, Sorbs1, Adh1c, Ninj1, Wfdc2, Plin3, Calm3, Cav1, Ndufa3, Rras2, HSD3B, Gda, Ubl4a, Rps19, Acta1, Plcg1, Bnip3l, Selenop, Pnp, Fads1, Depp1, Mrpl45,
Gstm1, C1s, Rpsa, Auh, Ephx1, Cyp2c6, Hmga2, Dsp, Gnb1, Cdh1, Tes, Atp5mc3, Selenbp1, Tpm4, Cxcl11, Mal2, Mtarc2, Ostf1, Bmp1, Hmgn3, Upb1, Rnase4, Rnf128, Orm1, Nrep,
Mrpl18, Adora3, Sox4, Ube2l6, Gusb, Mgat4b, Sc5d, Sptbn1, Cd1d1, Msrb1, Slc39a4, Rpl39, Iftap, Cp, Dpp4, C4bpa, Myh9, Ctsf
